Screen: Increased protein stabilization in HEK293T
Species: Homo sapiens
Database: BioGRID ORCS
Description: A FACS-based genome-wide CRISPR/Cas9 screen was carried out in HEK-293T cells stably expressing a global protein stability (GPS) reporter for EGR1 in order to identify genes whose disruption stabilized EGR1.
Cells: HEK293T (Embryonic Kidney Cell Line)
Setup: Timecourse, 9 Days
Phenotype: protein/peptide accumulation
Library: Root library (Gu, 2023) (CRISPRn, knockout, Cas9)
Format: Pool, phenotype screen
Genes scored: 19024
Analysis: MaGeCK
Hit criterion: Score.1 (MAGeCK pos score) < 4e-05 AND Score.2 (FDR) < 0.1 AND Score.3 (Log2FC) > 0.5
Study: Gu X (2023), PMID 37616343

Hits (47):
- MIDN (midnolin): MAGeCK pos score 8.15e-15
- DNAJC17 (DnaJ heat shock protein family (Hsp40) member C17): MAGeCK pos score 4.02e-14
- ESS2 (ess-2 spliceosome associated protein): MAGeCK pos score 1.31e-10
- DDX41 (DEAD-box helicase 41): MAGeCK pos score 2.39e-10
- NELFCD (negative elongation factor complex member C/D): MAGeCK pos score 3.11e-10
- TFIP11 (tuftelin interacting protein 11): MAGeCK pos score 4.93e-10
- TELO2 (telomere maintenance 2): MAGeCK pos score 6.73e-10
- DHX8 (DEAH-box helicase 8): MAGeCK pos score 3e-09
- ZMYND11 (zinc finger MYND-type containing 11): MAGeCK pos score 5.9e-09
- CACTIN (cactin, spliceosome C complex subunit): MAGeCK pos score 6.45e-09
- PSMD8 (proteasome 26S subunit, non-ATPase 8): MAGeCK pos score 1.4e-08
- SIAH1 (siah E3 ubiquitin protein ligase 1): MAGeCK pos score 2.08e-08
- YJU2 (YJU2 splicing factor homolog): MAGeCK pos score 2.08e-08
- RNF113A (ring finger protein 113A): MAGeCK pos score 2.41e-08
- DOHH (deoxyhypusine hydroxylase): MAGeCK pos score 4e-08
- DBR1 (debranching RNA lariats 1): MAGeCK pos score 4.66e-08
- NELFB (negative elongation factor complex member B): MAGeCK pos score 5.76e-08
- NAA10 (N-alpha-acetyltransferase 10, NatA catalytic subunit): MAGeCK pos score 1.31e-07
- NKAP (NFKB activating protein): MAGeCK pos score 1.56e-07
- PSMD3 (proteasome 26S subunit, non-ATPase 3): MAGeCK pos score 1.67e-07
- DHPS (deoxyhypusine synthase): MAGeCK pos score 3.83e-07
- EP300 (EP300 lysine acetyltransferase): MAGeCK pos score 5.15e-07
- TTI1 (TELO2 interacting protein 1): MAGeCK pos score 7.02e-07
- XRN1 (5'-3' exoribonuclease 1): MAGeCK pos score 9.77e-07
- CCT8 (chaperonin containing TCP1 subunit 8): MAGeCK pos score 1.15e-06
- TCP1 (t-complex 1): MAGeCK pos score 1.46e-06
- CRNKL1 (crooked neck pre-mRNA splicing factor 1): MAGeCK pos score 1.73e-06
- XAB2 (XPA binding protein 2): MAGeCK pos score 2.1e-06
- C5orf22 (chromosome 5 open reading frame 22): MAGeCK pos score 2.61e-06
- ZCCHC14 (zinc finger CCHC-type containing 14): MAGeCK pos score 3.33e-06
- APPBP2 (amyloid beta precursor protein binding protein 2): MAGeCK pos score 4.57e-06
- ADSS2 (adenylosuccinate synthase 2): MAGeCK pos score 5.24e-06
- CCT3 (chaperonin containing TCP1 subunit 3): MAGeCK pos score 5.67e-06
- ISY1 (ISY1 spliceosome associated protein): MAGeCK pos score 6.16e-06
- NEDD8 (NEDD8 ubiquitin like modifier): MAGeCK pos score 6.82e-06
- TNFSF9 (TNF superfamily member 9): MAGeCK pos score 1.08e-05
- CDC40 (cell division cycle 40): MAGeCK pos score 1.2e-05
- MLLT1 (MLLT1 super elongation complex subunit): MAGeCK pos score 1.41e-05
- EIF5A (eukaryotic translation initiation factor 5A): MAGeCK pos score 1.47e-05
- RBM39 (RNA binding motif protein 39): MAGeCK pos score 1.49e-05
- CWC25 (CWC25 spliceosome associated protein): MAGeCK pos score 1.52e-05
- GNB1L (G protein subunit beta 1 like): MAGeCK pos score 2.1e-05
- TBCB (tubulin folding cofactor B): MAGeCK pos score 2.39e-05
- PSMD14 (proteasome 26S subunit, non-ATPase 14): MAGeCK pos score 2.67e-05
- EEF2 (eukaryotic translation elongation factor 2): MAGeCK pos score 2.85e-05
- EIF3D (eukaryotic translation initiation factor 3 subunit D): MAGeCK pos score 2.97e-05
- PSMD13 (proteasome 26S subunit, non-ATPase 13): MAGeCK pos score 3.36e-05
